# Changes In DNA Methylation In Caudate Nucleus Of HD Vs Control GSE72778

Organism: Homo sapiens
Source: Enrichr library HDSigDB Human 2021
Set type: gene signatures collected for Huntington's disease research
Resource: https://www.hdinhd.org/

Genes (624):
ABCC3, ABLIM3, ACHE, ACO2, ACTA1, ACTN3, ADAM15, ADAM22, ADAT2, ADCK2, ADGRB1, ADIPOR2, ADPRM, AGA, AGAP1, AGAP2, AGK, AKTIP, ALS2CL, ALX4, AMIGO2, ANKS1A, AP1M2, AP3D1, ARF3,
ARHGAP11A, ARID3B, ARL4A, ARL8B, ARPC2, ARV1, ASH2L, ATG5, ATMIN, ATP1B1, ATP2B4, ATP5F1A, ATP5PF, ATP6V1C2, AVPI1, AXDND1, B3GNT3, BAALC, BABAM2, BACH2, BAIAP2, BAK1, BANF1, BCAR1, BCORL1,
BDP1, BLOC1S6, BMP7, BORCS5, BRF1, BTBD1, BTBD6, BUB1, C1QL1, CABP1, CALCA, CALR, CAPZB, CARD11, CARF, CASP9, CASZ1, CCDC121, CCDC137, CCDC86, CCHCR1, CCNB1, CCT4, CCT6A, CD109,
CD63, CD81, CDC20B, CDC42EP5, CDC42SE1, CDCA7L, CDH3, CDH4, CDHR5, CENPT, CHAF1A, CHRAC1, CHST5, CHST6, CIB2, CILP2, CISD1, CKB, CLHC1, CLIC6, CLPTM1, CMPK2, CNNM3, COL19A1, COL25A1,
COQ8B, CORO6, CPN1, CPNE8, CRACDL, CREB5, CRELD1, CRIM1, CSNK1D, CSPG5, CST3, CTDP1, CTIF, DAAM1, DBF4, DCHS1, DCPS, DCST1, DCTN5, DCUN1D4, DDX11, DDX11L8, DDX12P, DDX20, DDX24,
DDX25, DDX56, DEPDC1B, DGKI, DHPS, DHRS1, DHX29, DIAPH3, DIO3, DLC1, DLL1, DLX6, DLX6-AS1, DMTF1, DNAAF1, DNAI7, DNAJB9, DNAJC8, DPY19L2, DPY19L2P1, DPY19L2P2, DPYSL5, DSCAML1, DST, DSTYK,
DTWD1, DTYMK, DUOX2, DUT, DYNLL1, EBF3, EDNRB, EDRF1, EEPD1, EFCAB12, EFCC1, EFNA3, EHBP1L1, EIF1AD, EIF2B5, EIF3A, EMX1, ENOX2, EPCAM, ESD, ESRRG, ETFRF1, F3, FAM120A, FAM120B,
FAM13C, FAM220A, FAM220BP, FAM221A, FAM227B, FAM3A, FAM91A1, FARS2, FASTK, FBN2, FBXL14, FBXO27, FGFRL1, FHIP1B, FHL2, FIGNL2, FLRT2, FMC1, FMC1-LUC7L2, FMNL1, FNIP1, FOXD2, FOXI2, FRAT2, FTL,
FUCA1, FZD10, GABPA, GALNT11, GALNT2, GAS5, GATA3, GCAT, GCOM1, GFPT2, GHR, GLOD4, GLRX3, GLRX5, GMPPB, GNAI2, GNAL, GNB2, GNG4, GORASP2, GPN1, GSTZ1, GSX2, GUSB, H1-0,
H2AX, H3C13, H3C14, H3C15, HAPLN4, HAUS1, HAX1, HDAC4, HDGFL3, HECA, HECTD2, HELQ, HERC3, HES5, HMOX2, HNRNPA0, HOXA10, HOXC4, HOXC5, HOXC6, HOXD1, HOXD11, HPCAL4, HSBP1L1, HSD11B2,
HSD17B12, HSDL1, HSPA4, HSPB1, IBA57, IFI27, IFI27L1, IFI27L2, IGF2, IGF2-AS, IGF2BP3, IL17RA, ILDR2, IMPDH1, INKA2, IPMK, IQSEC1, IQSEC3, JAM3, JAZF1, JOSD1, KALRN, KATNBL1, KCNC1, KCNC3,
KCNH5, KCNK13, KCNK3, KCNS3, KCTD10, KDR, KHSRP, KIAA0232, KIAA1328, KIF1A, KLF16, KLF2, KLF3, KLF6, KLF9, KLHL2, KPNA2, LAMA2, LAMB3, LAMP1, LCMT1, LFNG, LINGO3, LIPT1, LLGL1,
LMO1, LRATD1, LRMDA, LY6G5C, LY86, LYRM2, LYRM4, MACIR, MAFG, MAGEE2, MAGI3, MAML1, MAP1S, MAP2K1, MAP3K4, MAPT, MEF2A, MEGF11, MESP2, METTL2A, METTL2B, MIR124-1, MIR124-3, MIR196A1, MIR449C,
MIR92B, MKLN1, MLLT11, MMP15, MMP17, MMS22L, MNT, MNX1, MRM3, MRPL32, MRPS16, MRPS18C, MSN, MTA2, MTIF3, MTREX, MYCBP2, MYL6B, MYO3A, MYZAP, MZF1, MZT2A, MZT2B, NAP1L1, NARS2,
NAV1, NBEA, NBR1, NDUFB3, NDUFC1, NECTIN1, NEFM, NEURL4, NFKB2, NGRN, NKX2-1, NKX2-8, NOCT, NOP9, NPB, NPY, NRG2, NT5C3B, NTF3, NTM, NUP153, NUTF2, OCIAD1, OLA1, ONECUT2,
ORAI3, OXLD1, P4HA2, PA2G4, PAFAH1B2, PALB2, PAOX, PAX8, PAXIP1, PCBP1, PCED1A, PDE3B, PDZD8, PEX26, PEX3, PFDN4, PGAP1, PGGT1B, PGM3, PHACTR1, PHF5A, PHTF2, PIGK, PIK3C3, PIP5K1A,
PITX2, PKNOX1, PLBD2, PLEKHA8, PLEKHA8P1, PLIN1, PLSCR3, PLXNA4, PMEPA1, PNRC2, POLR2J, POLR2J2, POLR2J3, POLR2M, POM121, POM121B, POM121C, POMT2, POP1, POPDC3, PPHLN1, PPP1R15B, PPP2CA, PPP4R2, PRDM8,
PRDX5, PSMA1, PSMA2, PSMC3, PSPH, PTCD3, PTGES3, PTH1R, PTPN13, PTPRG, PTPRN2, PUS3, PWWP2A, QRFPR, RAB11FIP4, RAB40A, RAB40AL, RAB40B, RANBP9, RARRES1, RASAL3, RBBP4, RBKS, RCBTB1, RCN1,
RCOR3, REV3L, RFC2, RGS7, RHBDF1, RIC1, RIDA, RLIM, RND2, RNF150, ROBO1, RORA, RPL37, RPP25, RPRD2, RPRML, RPS15, RPS6KA4, RPS6KC1, RPS8, RREB1, RSU1, RTF2, RTN1, RWDD2A,
SBF1, SCARB1, SCO1, SCRT2, SEMA7A, SERINC2, SETMAR, SFRP5, SHANK2, SHFL, SIM1, SLC12A2, SLC16A14, SLC1A2, SLC25A36, SLC25A40, SLC25A44, SLC25A51, SLC25A52, SLC34A2, SLC35A3, SLC36A4, SLC3A2, SLC45A4, SLIT1,
SMC5, SMIM10, SMIM10L2A, SMIM10L2B, SMPD1, SNAI2, SNHG10, SNTA1, SNX24, SOST, SOX12, SOX18, SOX2-OT, SOX8, SPHK1, SPI1, SPOUT1, SPRN, SRSF11, SRSF9, SSX2IP, ST13, ST13P4, ST13P5, ST6GAL1,
STARD3, STAT2, STEEP1, STX6, SUDS3, SYN1, SYNGAP1, TAF11, TAPBP, TBC1D13, TBC1D7, TBCA, TBL1X, TBL1Y, TBX1, TCF19, TCP11L1, TECPR1, TEF, TFAP2B, TFR2, THAP11, THAP12, THUMPD1, TICAM2,
TIMM22, TIMM23, TIMM23B, TIMM8A, TIMP1, TM6SF1, TMED7, TMED7-TICAM2, TMEM200C, TMEM250, TMEM60, TMEM61, TMUB1, TMX1, TMX3, TOLLIP, TOP1, TOX2, TPGS2, TPM1, TRAF7, TRARG1, TRIM11, TRIM52, TRMT112,
TRNP1, TSBP1, TSEN15, TSGA10, TSLIG1, TSPYL5, TTC13, TUBA1B, TUBB2B, UBB, UBE2N, UBE2NL, UBE3B, UBR5, UBXN1, ULK1, USP7, UVSSA, VARS2, VCPKMT, VDAC2, VEZF1, VGLL4, VPS16, WDR12,
WDR37, WDR45B, WIZ, XK, XKR7, XPNPEP3, YJEFN3, YWHAQ, ZBTB37, ZBTB9, ZC3H11A, ZC3H11B, ZC3H12A, ZC3H18, ZCRB1, ZDHHC24, ZFYVE1, ZMIZ1, ZMYM2, ZNF143, ZNF322, ZNF582, ZNF652, ZSCAN25

Study: GSE72778
